# CPC014 VCAP 24H-ei-215-10.0

Organism: Homo sapiens
Source: Enrichr library LINCS L1000 Chem Pert
Set type: genes differentially expressed after treatment with a drug or compound
Resource: https://clue.io/

Up-regulated or higher (121):
AASS, ADCY2, ADD3, ADH5, ADRA2A, AKR1C2, AKT1, ALOX5AP, ANK2, ANP32A, AOX1, APOE, ARHGAP12, ARHGEF18, ASIC2, ATG9A, B3GNT3, B9D2, BEX4, BIRC3, BMAL1, BNC2, BRAP, BZW1, C2CD2L,
C5, CBLL1, CCKAR, CCL25, CD40, CD55, CDC14A, CDC25B, CDC45, CDHR1, CDK1, CDKN2D, CEP72, CHRNG, CLCNKB, COCH, COL4A3, COL8A2, CORIN, COX7C, CPA2, CPA4, CYP2J2, CYP2W1, DARS1,
DCAF10, DIO3, DNAH9, DNAJC6, DNMT3L, DPP4, DRD2, EDEM2, ELP3, EPN2, ERLIN1, EZH1, FERRY3, GAA, GCFC2, GHRHR, GNA11, GNG5, GRID2, HSD17B11, INVS, JPT2, JUN, KIF25, LGALS4,
MNAT1, MPC2, MVB12B, NFX1, NOX4, NPR2, NQO2, OAT, PAX4, PDLIM1, PLCE1, PLSCR2, PLXNB1, POLD4, POLE2, PPARG, PPIL2, PPP1R14B, PRKAG2, PTGDR, PTK2B, PTPRC, RBM15B, RENBP, REX1BD,
RNASEH2A, RNF34, RPL18, RRP8, SLC29A1, SLC30A10, SNCA, SPDL1, SPINK2, SPPL2B, SQLE, SRC, STX1A, STXBP2, SYNGR3, TAOK2, THRA, UNC93B1, UTP25, WASHC3, WFDC8

Down-regulated or lower (114):
- GFI1B (growth factor independent 1B transcriptional repressor)
- ADCY1 (adenylate cyclase 1)
- CLTCL1 (clathrin heavy chain like 1)
- RECK (reversion inducing cysteine rich protein with kazal motifs)
- DEGS1 (delta 4-desaturase, sphingolipid 1)
- CHMP6 (charged multivesicular body protein 6)
- KARS1 (lysyl-tRNA synthetase 1)
- ALPG (alkaline phosphatase, germ cell)
- PRKACA (protein kinase cAMP-activated catalytic subunit alpha)
- GDF2 (growth differentiation factor 2)
- ATP8B4 (ATPase phospholipid transporting 8B4 (putative))
- DUSP3 (dual specificity phosphatase 3)
- TENT4A (terminal nucleotidyltransferase 4A)
- ESRRA (estrogen related receptor alpha)
- CYP2C9 (cytochrome P450 family 2 subfamily C member 9)
- CRYBB1 (crystallin beta B1)
- ACSL5 (acyl-CoA synthetase long chain family member 5)
- HLTF (helicase like transcription factor)
- DNAJB5 (DnaJ heat shock protein family (Hsp40) member B5)
- KIFBP (kinesin family binding protein)
- ACTR5 (actin related protein 5)
- GPX7 (glutathione peroxidase 7)
- ATP2C1 (ATPase secretory pathway Ca2+ transporting 1)
- CHD9 (chromodomain helicase DNA binding protein 9)
- EGFR (epidermal growth factor receptor)
- C8A (complement C8 alpha chain)
- ATP5MJ (ATP synthase membrane subunit j)
- HNRNPL (heterogeneous nuclear ribonucleoprotein L)
- LINC01565 (long independently transcribed non-coding RNA 1565)
- CAPNS1 (calpain small subunit 1)
- CALR (calreticulin)
- FLJ11292
- OXCT1 (3-oxoacid CoA-transferase 1)
- INPP1 (inositol polyphosphate-1-phosphatase)
- CDKL5 (cyclin dependent kinase like 5)
- AMD1 (adenosylmethionine decarboxylase 1)
- ASGR2 (asialoglycoprotein receptor 2)
- ADGRE3 (adhesion G protein-coupled receptor E3)
- CAPRIN1 (cell cycle associated protein 1)
- GABRG2 (gamma-aminobutyric acid type A receptor subunit gamma2)
- GK (glycerol kinase)
- QTMAN (queuosine-tRNA mannosyltransferase)
- ASB9 (ankyrin repeat and SOCS box containing 9)
- DDOST (dolichyl-diphosphooligosaccharide--protein glycosyltransferase non-catalytic subunit)
- KCNK7 (potassium two pore domain channel subfamily K member 7)
- ARAP3 (ArfGAP with RhoGAP domain, ankyrin repeat and PH domain 3)
- FOLH1 (folate hydrolase 1)
- BCAR3 (BCAR3 adaptor protein, NSP family member)
- ADRB2 (adrenoceptor beta 2)
- CCDC144A (coiled-coil domain containing 144A)
- GPATCH3 (G-patch domain containing 3)
- GATA2 (GATA binding protein 2)
- ACOX1 (acyl-CoA oxidase 1)
- H2BC5 (H2B clustered histone 5)
- CES3 (carboxylesterase 3)
- LAGE3 (L antigen family member 3)
- CASP3 (caspase 3)
- CADM4 (cell adhesion molecule 4)
- LSR (lipolysis stimulated lipoprotein receptor)
- HNRNPC (heterogeneous nuclear ribonucleoprotein C)
- BRCA2 (BRCA2 DNA repair associated)
- MYL9 (myosin light chain 9)
- ATP6V1D (ATPase H+ transporting V1 subunit D)
- MSH6 (mutS homolog 6)
- CDC25A (cell division cycle 25A)
- FGF18 (fibroblast growth factor 18)
- TARBP1 (tRNA guanosine 2 -O-methyltransferase TARBP1)
- ARMC8 (armadillo repeat containing 8)
- ADAM5 (ADAM metallopeptidase domain 5 (pseudogene))
- DLGAP1 (DLG associated protein 1)
- PIP4K2B (phosphatidylinositol-5-phosphate 4-kinase type 2 beta)
- BCKDHB (branched chain keto acid dehydrogenase E1 subunit beta)
- PSME2 (proteasome activator subunit 2)
- SACK1E (scaffolding CK1 anchoring protein E)
- PARM1 (prostate androgen-regulated mucin-like protein 1)
- BCL6 (BCL6 transcription repressor)
- RRP12 (ribosomal RNA processing 12 homolog)
- TGFBR2 (transforming growth factor beta receptor 2)
- COL5A1 (collagen type V alpha 1 chain)
- ME2 (malic enzyme 2)
- EED (embryonic ectoderm development)
- ANKRD36BP2 (ankyrin repeat domain 36B pseudogene 2)
- HMBS (hydroxymethylbilane synthase)
- MAPK9 (mitogen-activated protein kinase 9)
- ALAD (aminolevulinate dehydratase)
- ARL1 (ARF like GTPase 1)
- CD47 (CD47 molecule)
- ZC2HC1C (zinc finger C2HC-type containing 1C)
- HLF (HLF transcription factor, PAR bZIP family member)
- GRK3 (G protein-coupled receptor kinase 3)
- TIMM17B (translocase of inner mitochondrial membrane 17B)
- DCAKD (dephospho-CoA kinase domain containing)
- FERMT2 (FERM domain containing kindlin 2)
- STAT5B (signal transducer and activator of transcription 5B)
- APOC4 (apolipoprotein C4)
- GUCY1A2 (guanylate cyclase 1 soluble subunit alpha 2)
- GNB3 (G protein subunit beta 3)
- RAB27A (RAB27A, member RAS oncogene family)
- FXYD3 (FXYD domain containing ion transport regulator 3)
- AGK (acylglycerol kinase)
- CNOT4 (CCR4-NOT transcription complex subunit 4)
- APOE (apolipoprotein E)
- PLS1 (plastin 1)
- EML3 (EMAP like 3)
- LYRM1 (LYR motif containing 1)
- PIK3R3 (phosphoinositide-3-kinase regulatory subunit 3)
- CENPC (centromere protein C)
- AMH (anti-Mullerian hormone)
- CDC16 (cell division cycle 16)
- PSMG1 (proteasome assembly chaperone 1)
- ZNF862 (zinc finger protein 862)
- DFFA (DNA fragmentation factor subunit alpha)
- FGFR2 (fibroblast growth factor receptor 2)
- GNAS (GNAS complex locus)
